Organism: Homo sapiens
Source: Harmonizome dataset LINCS L1000 CMAP Chemical Perturbation Consensus Signatures
Set type: small molecule perturbation
Association: gene-small molecule associations by differential expression of gene following small molecule perturbation
Measurement: gene expression by L1000 assay

Increased expression (1):
GSTZ1

Decreased expression (2):
E2F2, CANT1

Set: sarafloxacin
